Organism: Homo sapiens
Source: Harmonizome dataset LINCS L1000 CMAP Signatures of Differentially Expressed Genes for Small Molecules
Set type: small molecule perturbation
Association: gene-small molecule associations by differential expression of gene following small molecule perturbation
Measurement: gene expression by L1000 assay

Increased expression (70):
CHAC1, OGT, TPM2, GARS1, CD55, ASS1, SHMT2, DDIT3, PHLDA1, HERPUD1, VEGFA, SLC7A11, ASPH, DSP, SDF2L1, ASNS, TFF1, PSAT1, MBNL2, DNAJB9, ITGBL1, SDC1, LAMB3, AARS1, JCHAIN,
BLNK, S100A14, LRRC15, S100A13, HSPA13, THBS2, SLC1A1, TAF1D, SHB, BHLHE41, SERPINB5, INHBA, COMP, CAMK2N1, SEL1L, HYOU1, EPCAM, ARHGEF2, EDEM1, AREG, CCNG2, DDIT4, NEAT1, TPD52, KRT18,
CRYBG1, MZB1, SARS1, VCAN, LUM, DEPTOR, MAN1A1, CD24, DLD, OLFM4, RPL10, CD52, CEP57, NT5E, LGALS4, ATF4, SLC38A1, TRIB3, HSP90B1, MARS1

Decreased expression (15):
- AGT (angiotensinogen)
- AURKA (aurora kinase A)
- CDH2 (cadherin 2)
- FABP7 (fatty acid binding protein 7)
- HBB (hemoglobin subunit beta)
- HLTF (helicase like transcription factor)
- HMGN3 (high mobility group nucleosomal binding domain 3)
- ITGAE (integrin subunit alpha E)
- KAZN (kazrin, periplakin interacting protein)
- LBH (LBH regulator of Wnt signaling pathway)
- MEIS1 (Meis homeobox 1)
- NFKBIA (NFKB inhibitor alpha)
- PLTP (phospholipid transfer protein)
- TSPAN5 (tetraspanin 5)
- WFS1 (wolframin ER transmembrane glycoprotein)

Set: BRD-K05649647_-666_SW620_6.0_h_20.0_um
